Remodelling Enhancers Deprivation Re-Stimulation GSE132207 1
Homo sapiens, Enrichr library RNAseq Automatic GEO Signatures Human

Study: GSE132207
Set type: genes differentially expressed between conditions of a GEO RNA-seq study

Up-regulated or higher (250):
ABCA3, ABCF3, ACHE, ACKR3, ACSS1, ADAMTS19, ADGRL1, ADGRV1, ADRA2C, AGAP3, AGPAT3, AKIRIN2, ALDH3B1, ALDH4A1, ANKRD34B, ASAP1, ASAP3, ASIC1, ATP2B1, ATP6V0E2, B3GNT5, B4GALNT4, BACE1, BAK1, BBC3,
BCAM, BIVM, BRD3, BTG2, CAMK1D, CAMK2N1, CCDC92, CD24, CD55, CDH3, CDK6, CDKL5, CDKN2B, CDS1, CERCAM, CERK, CERS2, CLPTM1, COBLL1, CPT1A, CRABP2, CRISP3, CSTA, CTNND2, CTSF,
CYB561, CYFIP2, CYRIB, CYSTM1, DBN1, DDR1, DKK1, DMRTA1, DPP7, DPYD, DRAM1, DUSP1, DUSP10, DUSP3, DUSP8, ECH1, EFEMP1, EGFL7, EHBP1L1, EPB41L5, EPHA3, EPHB4, EPHX1, EPN3, ERF,
ERGIC1, ERMP1, ESYT2, EZR, FAT4, FBP1, FNDC10, FURIN, FUT9, GAA, GABBR2, GATA2, GDF11, GLB1, GNB5, GPC4, GPR160, GPR37, GPRC5C, GRIN1, GRM4, HDAC9, HILPDA, HIVEP2, HK2,
HTRA1, HUNK, ID3, IGDCC3, IGFBPL1, IL1R1, INPPL1, ITGB6, KAT2B, KCNJ3, KCNJ8, KIFC3, KITLG, KRT4, L1CAM, LDOC1, LIN7A, LMF2, LOXL2, LRRC45, LTBP3, LYPD1, LZTR1, MALRD1, MAP2,
MAPK11, MAPK8IP1, MARVELD1, MCCC1, MDK, MECOM, MGAT4B, MIMS2, MMP16, MROH2A, MSX2, MUC3A, MYO1B, MYO6, N4BP3, NAAA, NBEA, NCAM2, NCKAP5L, NDUFAF6, NECTIN3, NELL2, NFRKB, NME4, NPTXR,
NRK, NRSN2, NXPH4, OBSL1, OLFM2, P2RX2, PACSIN3, PAK6, PARD3B, PCDH7, PDZRN3, PFKFB3, PGM5, PHF23, PIK3R2, PITPNM1, PKN1, PLD3, PLEKHF2, PLK2, PLXND1, PPARD, PPP1R9B, PPP2R5B, PRDX2,
PRKG1, PROM2, PRRT3, PSCA, PTGFRN, PTPRU, RAB30, RALGDS, RAP1GAP2, RND3, RNF130, RNF144B, RNF208, RNF43, RPS10-NUDT3, RUSC1, SCAP, SCNN1A, SELL, SEMA3D, SH2D4A, SH3BP4, SHANK2, SHISA9, SHROOM3,
SIM1, SIX1, SLC25A10, SLC25A23, SLC9A7, SLIT2, SORBS3, SOWAHB, SOX13, SPRY1, ST8SIA4, STARD10, SYNGAP1, SYNPO, TAP1, TBC1D9B, TBX3, TCEA2, TFAP2A, TGFB2, TGIF2, THBS1, THEM6, TKT, TLE1,
TLE2, TMEM132A, TMEM150A, TMEM25, TMEM45B, TMPRSS2, TMTC1, TRAF5, TRIB2, TSC22D1, TSC22D3, UBE2QL1, UGT1A6, UGT1A7, UPK2, VIPR2, VPS26B, VWA1, WWOX, XPR1, ZDHHC18, ZFP36L1, ZFP36L2, ZNF217, ZNF423

Down-regulated or lower (250):
MGP, TUBB6, SERPINA1, RGS22, LFNG, GLA, SCARB1, FIGN, TBC1D8B, HSPD1P11, MAP4K3, SLC1A1, SLC26A2, KIF23, RAB7B, PKIB, MFGE8, CADM1, EID1, ANLN, HMMR, JARID2, ZDHHC22, IRS2, CXCL12,
DHRS2, E2F6, C6orf141, ARRDC4, CLSTN2, CELSR2, TMEM45A, CRABP1, TIPARP, ARL3, KIF14, CDKN1B, PTPRE, SFXN2, SEPTIN5, SERPINB5, SDR16C5, MYBL1, KLF4, CALCR, BTC, NBPF4, DBNDD2, ABHD2, BMP8B,
CT62, FADS3, SYT10, LAPTM4A, KLK5, TP63, LRP4, XBP1, FAM178B, CALHM3, FBLN2, PTTG1, CAPN2, TINCR, CDH1, FRMD4B, FOXC1, SPTSSA, ITGB2, S100A9, SPTBN1, SGK1, GPRC5A, COX6C, NAB2,
RNF32, PLEKHA4, KLK10, TMED10, HACD2, LAMC2, GAB2, TGFA, PLAUR, NAV2, CLMB, NEMP1, PTHLH, KLF13, TMPRSS3, DOK7, GASK1B, SPAG5, SGPP1, ASS1, PISD, SHC4, SLC6A3, JAK2, CCDC74B,
SPOCK1, WDFY4, FADS2, ACKR2, KIF20A, IGSF1, TIFA, TST, GSTZ1, TMEM164, TNIK, BMP6, RAB37, ARHGEF4, CYP26B1, RBM24, CENPE, CKAP2L, TFF1, LOXL4, LPCAT1, TFF3, FUNDC2, ADCY9, SVIL,
DNMBP, EPS15L1, SDC4, ANXA8, GAS2L3, CD109, POMT2, H2AJ, FHL1, EMP2, NRIP1, CDV3, SGK3, DPYSL2, CD44, HMGB2, TLE3, CDCA3, HEY2, FMN1, RAP1A, SEL1L3, SORCS2, KLK6, CTR9,
PBK, VXN, KRT6A, SEMA3B, PPM1E, PRC1, HMGCR, TIAM1, KLK11, DNAJC22, AGR2, CIT, ELP3, PRG4, PGR, GAN, CAV1, GJB3, NXNL2, CDCA8, DEPTOR, FRK, FADS1, CA8, PLCD3,
NEURL1B, S100A7, PLAT, ART4, RAB31, HIGD1A, PKP1, CDSN, DBF4B, COL21A1, NIPAL1, CTSD, STUM, HRH2, SYTL4, RP11-295K3.1, SH3PXD2A, MT2A, FAM241A, ADAMTS9, DYNLT3, PRSS23, SERPINA3, ATP6V1B1, KRT16,
TPBG, CENPF, NT5C2, HSPB1, ARHGAP11B, IQGAP3, RHPN2, LONRF2, GRHL1, RGS12, NPY1R, C14orf132, MUC5B, TMED8, TMEM26, TRIM29, STARD4, KRT17, CDC14A, CAPN8, KRT23, LGR4, RPS6KA3, SULF1, DMKN,
SLC39A8, C5AR2, BMPER, AREG, USP35, ARHGAP36, FLNB, MACF1, MATN3, SERPINA5, VANGL2, DST, CAP2, PROCR, ALOX12B, C12orf60, ARHGAP29, AC004381.6, RAB27A, RERG, SOX3, PDZK1, DEPDC1, CDKN3, ZNF703
